Organism: Homo sapiens
Source: Enrichr library LINCS L1000 Chem Pert
Set type: genes differentially expressed after treatment with a drug or compound
Resource: https://clue.io/

Up-regulated or higher (154):
ABHD6, ABI2, ACAA2, ACOT9, AFF1, AHCYL2, ALG12, ANAPC13, ANKRA2, AP1S1, AP2B1, AP2S1, APOA1, APOE, ARHGAP19, ARHGAP35, ARID4B, ART3, ATN1, ATP6V0A1, ATP6V0C, ATP6V0E1, ATXN10, ATXN2L, AURKA,
BABAM1, BABAM2, BAIAP2, BCKDHB, BEX4, C5, CALCRL, CASKIN2, CCDC91, CD44, CDC14B, CDKL3, CHCHD7, CLIP1, COCH, COMT, CRY2, CYP1A2, DCAF11, DEFB1, DHX38, DIMT1, DKFZP434A062, DOCK9, DPF2,
DPY19L4, DYRK3, ENPP1, ERG28, ETF1, FASTKD5, FBXL12, FGA, FGFR4, GABRA6, GNA15, GRIN1, GRK6, HFE, HIC2, HLA-DRA, HUNK, HUS1, ID4, IDH1, IDH2, IDH3A, IDUA, IFI44L, IFT74,
IFT81, IGF1R, IGSF3, IL27RA, INO80B, ISOC1, ITCH, ITFG2, ITGA2B, ITGBL1, ITM2B, ITPK1, ITPR1, KAT8, KAZALD1, KAZN, KCNJ12, KDM6A, KERA, KIAA0509, KIF17, KIF18B, KLK13, KRT31, LAMA2,
LAMC3, LDLRAP1, LDOC1, LEPR, LIMCH1, LINC00472, LOC100287483, MAP1LC3B, MARCHF1, MGRN1, MRPL15, NAV2, NPHP4, NPRL3, NR2E3, NR3C1, NRXN2, OLFM1, OSBPL7, P2RY14, P2RY2, PARD3, PATJ, POU3F2, PPP2R5D,
PPP6R1, PRPF18, PRR14, PSG1, PSG3, PTGES3, PTMA, PVALB, PVR, PYY, RB1, RBCK1, REEP4, RELB, RMC1, RRN3, SFRP1, SOX4, SYNRG, SYTL2, TBC1D1, TCF21, TCP10L, TDRD3, TIMP3,
TMEM97, ULK2, WASHC3, XK

Down-regulated or lower (68):
ACYP2, ADAMTS9, ADCY2, ADRA1A, AHNAK, ALX3, APC2, ARHGAP25, ASXL2, ATG9A, ATOX1, ATP2B2, ATP8B3, BABAM2, BBS4, BGN, BLK, BMP7, BOP1, BRD4, CA5BP1, CCDC25, CCHCR1, CDC40, CDK10,
CDKN2A, CHI3L1, CREB3L1, CRYZ, CUL4A, DHRS2, DNAI2, DNASE1L1, DSG2, DUS1L, DYNC1LI1, EED, EIF4A1, EIF4E2, EXO5, FAIM, FASN, GAPDH, GAS2, GINS4, GPX2, H1-1, HADHB, HEBP1, HEG1,
IL21R, JMJD6, LYRM1, MAP2K5, NIPSNAP1, NOTCH1, PHKG2, PPP1R17, PRB1, PRSS23, PVRIG, RAI14, REX1BD, SH3BP5, TMCO1, TPI1, UTP25, VIPAS39

Gene set: CPC014 HA1E 6H-s1122-10.0
